Gene list: EPHA2
Species: Homo sapiens
Database: Harmonizome dataset CM4AI KOLF21J CRISPRi Gene Perturbation Atlas
Description: EPH receptor A2. This gene belongs to the ephrin receptor subfamily of the protein-tyrosine kinase family. EPH and EPH-related receptors have been implicated in mediating developmental events, particularly in the nervous system. Receptors in the EPH subfamily typically have a single kinase domain and an extracellular region containing a Cys-rich domain and 2 fibronectin type III repeats. The ephrin receptors are divided into 2 groups based on the similarity of their extracellular domain sequences and their affinities for binding ephrin-A and ephrin-B ligands. This gene encodes a protein that binds ephrin-A ligands. Mutations in this gene are the cause of certain genetically-related cataract disorders.[provided by RefSeq, May 2010] (NCBI Entrez Gene Database, 1969)
Set type: gene perturbation
Association: gene-gene perturbation associations by differential expression of gene A following perturbation of gene B
Measurement: gene expression by RNA-seq

Increased expression (265):
NAPSA, OR2B6, HORMAD2, ABHD16B, RIMBP2, NOD2, SIRPB2, TMEM100, PAX9, CD300A, OLIG3, MSC, HES7, DGAT2L6, UGT1A8, HTR6, SLC26A1, DUXB, ALOX15, SERPINA11, IGFL3, OR52A5, CYP2E1, TMEM176A, SCGB3A1,
TRIM15, ADH1A, C19orf67, SPINT3, TRPC5OS, MYO1A, TSHZ1, ABCA4, HIC1, PRDM1, LEP, FGF9, PCDHGA11, TPRX1, MS4A6A, CRYGB, LRRC63, C1GALT1C1L, ARSF, FAM221B, TRPV5, GUCY2F, TDRD6, SPNS2, KHDC3L,
FAM229A, C8orf74, S100A5, TMEM121, HRG, ZACN, SPMIP9, GBP6, GPX5, CLDN16, STX11, FMOD, PLCZ1, ANO3, ABCC11, NHLH1, TAF1L, GATA5, SQOR, TLE7, H3-5, FAM240C, C17orf113, C20orf204, H3-7,
SMIM43, CPHXL, NFILZ, CBY2, MINAR2, CLXN, CCN3, CSAG3, SYT15, DLK1, MSX2, CATSPER1, SCN10A, TUBA3D, CFAP99, HDC, OR2A5, USH1G, KLHL35, NTRK1, TMPRSS11A, ZIC4, OVOL3, TFEC, ROPN1,
ADPRH, MTMR11, NR0B1, EXOC3L4, CDK5R2, KCNT1, C1QTNF7, KLRF1, SLC9A2, MYH13, ELF4, EBI3, SCN3A, OR56A3, OR56A4, GOLGA6C, DYDC1, CEBPE, EHF, SYNE3, ADORA3, PRAMEF12, GOLGA6B, ERICH6, AKR1B15,
TMEM132E, NUTM2B, NUTM2D, PTGDS, MAPK11, KIF4B, FBXO39, VAX2, NPPA, A3GALT2, CCL22, ABTB1, CLEC4D, NR5A1, TMEM31, PRTN3, F13B, LHX5, MYADML2, POU4F1, GBX2, GOLGA8K, LRRC24, LRRC15, CWH43,
KLK7, ALDH3B1, FIBIN, C2CD4B, LOC124900192, MUCL1, PRR23B, KCNN4, RGCC, THBD, ANKRD20A1, FOXS1, TEX35, GLT6D1, MNX1, LRRC74B, APOL3, TRPM5, SYTL3, ZBED6, GPRC5A, PPP1R3A, TGM4, BIN2, ARGFX,
C4BPA, ADRA1D, IFNE, PITX2, RNF224, FGF17, FUT3, GH1, ICAM4, GH2, HHIPL2, SLITRK1, ANXA2R, ACVR1C, FLRT3, VWA8, GDF15, RNF168, NDNF, ARL6IP1, CELA2B, GABRA1, KY, SGPP2, SMIM47,
GRM2, USP47, ACP4, CDC20B, NAIP, PDGFA, KATNAL2, RABGGTA, ASB2, CDH6, SGK1, CDC42SE2, BBS1, RB1, TACC1, LBHD1, LIFR, TRAPPC14, CD81, SEC24B, LIME1, IRF4, FCER1G, CFAP126, SPTLC1,
PPP1R13L, AHI1, TPM2, PLAUR, PRR5L, ARFGAP2, DBN1, TTC17, CDH8, ESRRA, MEGF10, C1D, SYNRG, CBX1, MYRFL, CRIPTO, HADH, PHF1, TM4SF18, CPEB4, ESS2, RAB2B, CD40, TRIB2, MALT1,
IFT80, WDR6, NAA35, WRN, CDC27, IRF2, GPHRB, ARL11, ARHGEF9, MNT, CHODL, MEGF9, AKAP9, ANKLE1, USP18

Decreased expression (119):
HTR1E, GLIS1, NLRC3, HBQ1, ZNF230, OTOGL, NTMT2, RDM1, KCNIP3, SFTPD, SUSD2, CNTN2, EYA4, CD36, GPRASP1, CD8B, EPN3, H4C12, ZNF492, APOBEC3G, ASB9, S100G, SMIM10L2A, CYP3A7, FAM43A,
SRL, NPAP1, LIPH, SLC16A11, HES3, FETUB, NFAM1, C5AR2, KCNA3, C17orf107, TMED6, PRSS51, CD27, BRDT, DNAJB13, RELN, RBM11, DDIT3, RPS15, ARHGAP19, FASTKD2, TPT1, GSTM3, USP39, HAP1,
TEAD1, GHRHR, KLHL26, SLC25A38, GLYCTK, PGAP3, PDPN, LTBP3, SMARCB1, GPR162, AKAP14, GRAMD2A, EXOC3L2, ZNF222, CORT, HLA-DMB, PCNX3, KIF21A, MFGE8, RASGRP2, CARD10, EXOSC3, PLEKHJ1, RNF7, PRKCE,
EPHA3, CNNM1, CSGALNACT1, SSR4, CTNNBIP1, FERRY3, ZNF277, DRC10, HSD17B3, ECI2, ODAD4, FUCA2, PVALEF, KCTD19, ATP6V0D1, MKRN2OS, HUWE1, NDUFB7, LSM10, RHOF, TMC6, EIF4E3, HDGFL3, S100A4, KLC3,
STXBP4, RHEBL1, ZIC2, PTPMT1, MBD3, CIC, SLC37A4, SLCO2A1, ZNF442, TUBGCP6, ZNF597, ABCC1, CNMD, DBT, PDCD6, HSBP1, RPS2, FAM161A, MET
